Organism: Homo sapiens
Source: Enrichr library LINCS L1000 Chem Pert
Set type: genes differentially expressed after treatment with a drug or compound
Resource: https://clue.io/

Up-regulated or higher (82):
- ADH5 (alcohol dehydrogenase 5 (class III), chi polypeptide)
- AGO2 (argonaute RISC catalytic component 2)
- ANKRD36BP2 (ankyrin repeat domain 36B pseudogene 2)
- AP2S1 (adaptor related protein complex 2 subunit sigma 1)
- APEH (acylaminoacyl-peptide hydrolase)
- APOE (apolipoprotein E)
- ARL6IP1 (ARL6 interacting reticulophagy regulator 1)
- AURKA (aurora kinase A)
- BAG3 (BAG cochaperone 3)
- BBX (BBX high mobility group box domain containing)
- BCL6 (BCL6 transcription repressor)
- BEX4 (brain expressed X-linked 4)
- C11orf71 (chromosome 11 open reading frame 71)
- C5 (complement C5)
- CAB39 (calcium binding protein 39)
- CAPRIN1 (cell cycle associated protein 1)
- CASKIN2 (CASK interacting protein 2)
- CCDC59 (coiled-coil domain containing 59)
- CCL25 (C-C motif chemokine ligand 25)
- CD44 (CD44 molecule (IN blood group))
- CDKN1B (cyclin dependent kinase inhibitor 1B)
- CDKN1C (cyclin dependent kinase inhibitor 1C)
- CEP104 (centrosomal protein 104)
- CEP170 (centrosomal protein 170)
- CFH (complement factor H)
- CMPK1 (cytidine/uridine monophosphate kinase 1)
- CRB1 (crumbs cell polarity complex component 1)
- DDX28 (DEAD-box helicase 28)
- DERA (deoxyribose-phosphate aldolase)
- DICER1 (dicer 1, ribonuclease III)
- DTNA (dystrobrevin alpha)
- EDEM3 (ER degradation enhancing alpha-mannosidase like protein 3)
- ERG (ETS transcription factor ERG)
- FAM168B (family with sequence similarity 168 member B)
- FBXO9 (F-box protein 9)
- FOXC2 (forkhead box C2)
- GNAT1 (G protein subunit alpha transducin 1)
- HAVCR1 (hepatitis A virus cellular receptor 1)
- HERC6 (HECT and RLD domain containing E3 ubiquitin protein ligase family member 6)
- HNF4G (hepatocyte nuclear factor 4 gamma)
- HNRNPA3 (heterogeneous nuclear ribonucleoprotein A3)
- HSP90B1 (heat shock protein 90 beta family member 1)
- HSPH1 (heat shock protein family H (Hsp110) member 1)
- HTR2C (5-hydroxytryptamine receptor 2C)
- HTR3A (5-hydroxytryptamine receptor 3A)
- HYMAI (hydatidiform mole associated and imprinted)
- IFI44L (interferon induced protein 44 like)
- IGFBP1 (insulin like growth factor binding protein 1)
- IGFBP2 (insulin like growth factor binding protein 2)
- IGHM (immunoglobulin heavy constant mu)
- INVS (inversin)
- JAK1 (Janus kinase 1)
- JPT2 (Jupiter microtubule associated homolog 2)
- KDR (kinase insert domain receptor)
- KIF5C (kinesin family member 5C)
- LAP3 (leucine aminopeptidase 3)
- LONP2 (lon peptidase 2, peroxisomal)
- MBNL1 (muscleblind like splicing regulator 1)
- MELK (maternal embryonic leucine zipper kinase)
- MPIG6B (megakaryocyte and platelet inhibitory receptor G6b)
- NPY (neuropeptide Y)
- NR0B2 (nuclear receptor subfamily 0 group B member 2)
- NR4A3 (nuclear receptor subfamily 4 group A member 3)
- OR10H2 (olfactory receptor family 10 subfamily H member 2)
- PHGDH (phosphoglycerate dehydrogenase)
- PRCP (prolylcarboxypeptidase)
- PRKCI (protein kinase C iota)
- PTK2B (protein tyrosine kinase 2 beta)
- RAD50 (RAD50 double strand break repair protein)
- RNF34 (ring finger protein 34)
- TAF1A (TATA-box binding protein associated factor, RNA polymerase I subunit A)
- TEX41 (testis expressed 41)
- TMEM97 (transmembrane protein 97)
- TNFAIP8 (TNF alpha induced protein 8)
- UBE2C (ubiquitin conjugating enzyme E2 C)
- UBQLN2 (ubiquilin 2)
- VWA7 (von Willebrand factor A domain containing 7)
- WASHC3 (WASH complex subunit 3)
- ZNF586 (zinc finger protein 586)
- ZNF821 (zinc finger protein 821)
- ZNF83 (zinc finger protein 83)
- ZNF91 (zinc finger protein 91)

Down-regulated or lower (85):
ACOX1 HDLBP FFAR2 GATA3 CDK9 GGA1 CD7 LHX2 HLA-DMA MAPKAPK2 COPB2 JADE2 LRP3 LYRM1 APC HSPA1A BAIAP3 ASB1 PIK3R4 RTN2 NUS1P3 CALM3 HRK EPS15L1 ASS1
ID4 PCM1 DIP2A ADGRB3 B4GALT1 AP1M2 BCAT1 HAND2 ETF1 TWF2 STK10 C2 UBE2J1 DCLK2 HDAC6 GALR3 TANC2 RHPN1-AS1 MTFR1 DHDDS SLC75A1 RECK NCK2 CPNE6 ZSCAN12
BABAM2 APBB2 FXYD6 DAXX EYA2 GCAT DCAF8 EIF1AX DPT DHX29 AICDA GABRR2 TALDO1 ASF1B USP6NL RUVBL1 ADO CCL11 ALPL CD84 HSD17B12 AKR7A3 HNRNPH2 H2BC8 RAC2
CD82 CLINT1 CAPRIN2 BAD FTSJ1 EFHD1 DAZAP1 DLK2 ETV5 CEP135

Gene list: CPC010 HA1E 6H-BRD-K06765193-10.0
